Organism: Mus musculus (genes given as human orthologs)
Source: Harmonizome dataset RummaGEO Gene Perturbation Signatures
Set type: gene perturbation
Association: gene-gene perturbation associations by differential expression of genes across RNA-seq samples from NCBI GEO
Measurement: gene expression by RNA-seq

Increased expression (675):
HSD17B8, SEC61G, C19orf12, FAM167B, COL16A1, CTNNBIP1, ARFIP2, DCLK2, STAT2, CACNA1B, BCAT2, IRF1, SEC61B, GALNT12, FXYD3, TTC39A, SDSL, GOPC, MAGEL2, MRPS34, TSPAN13, DUOX1, DNAJC3, DGKI, IRF9,
KIF26A, SIPA1L2, ADAMTS3, CHST4, GMPPB, ACSS1, SLC66A2, OS9, HSD3B7, MCOLN2, SMARCA2, PLCB2, DPM3, SLC35C1, CITED4, RBP4, WIPI1, SYVN1, MATN2, UNC5A, CFAP74, PODXL, CSRP1, MCRIP2, FERMT3,
GSE1, H2AJ, SLC25A29, GOLM1, RASSF6, CAMSAP3, PRR5, COPZ2, SELENOM, SMIM10L1, MAFA, RPL36A, FGD1, CARHSP1, TAT, PGBDF, MFSD6, TRABD, DUOX2, FAM221A, P2RY4, BCAS1, HNMT, ALOX5AP, TMED3,
TAF9B, DIO3, BST2, AKAP19, TRIM39, C1orf122, SAMHD1, SOCS3, ATP2C2, MMP2, RHOJ, FRAT1, SCP2, TGM2, PGGHG, SPINK4, RETNLB, UNK, POLR3D, FBXO32, WASHC1, PAM16, NACC2, FBXW4, HR,
ATPAF1, TAF15, SPOP, KCNH2, OST4, SLC9D1, C1QTNF12, UROS, CACNB1, SNX11, GJB2, TMEM208, PPP1R1A, ZSCAN25, HNRNPUL2, PON2, DAGLA, SACK1F, ABRACL, CGREF1, LCN2, FAM3D, JADE2, TMC1, CHST8,
CREB3L1, TMEM165, AVPR2, PLA2G10, ADGRB3, LYL1, ARHGAP39, CERT1, C3orf70, HES6, SCARA5, LRRC45, P2RX4, ARFGEF3, CPNE2, RUNDC1, ERGIC1, PPIB, CELSR1, PDCD7, EFS, PHACTR2, ARMCX3, MAP3K14, TIMM17B,
QSOX1, PTPRN2, SHF, CIB1, CDPF1, ITPKB, KLHDC8A, TMEM234, MISP3, RAB3D, TAGLN, MLH1, SYTL4, PTOV1, SLC12A8, KLF12, LRRIQ3, SELENOS, FBXO17, RAB2A, ERN2, RING1, IZUMO4, NR4A1, PDIA3,
IFT172, PSMB8, TXNDC5, B3GALT2, THBD, PCDHGC4, TM9SF1, C14orf93, SACK1C, BMX, SLC5A9, BCL2L2, SAR1A, SMIM5, PSME1, CCNO, JAKMIP1, TMEM45A, COG7, PNMA8B, FRY, C16orf96, AK7, LDLRAD4, YIPF6,
PCK1, L1CAM, TMEM214, CLDN9, DOCK8, CLINT1, AMIGO3, RPS23, C19orf53, TGM5, SLC39A11, SMAD6, STK4, RPL27, POLR1H, ST6GALNAC6, FAM114A1, IQCN, HPD, GRAP2, ANKRD13D, GJB1, MOB3A, DMGDH, MRPL57,
ATP8B2, ARFGAP1, KCTD15, PPFIA4, SCO1, XKR4, NHERF2, TNFRSF25, ITPR2, SLC16A6, PLEKHG5, NFIL3, GPR157, ACKR3, FBXO31, RXRB, PDCD4, DEXI, MOB2, PMM2, ARHGAP24, COL3A1, MOGS, KHDC3L, TRIM21,
PRR5L, DHRS7, SLC25A35, CLPTM1L, REP15, RSPH1, BAD, GRIN2D, CARD11, GPSM1, TMEM223, TRAF1, RNF215, RUSF1, IRF8, GALNT5, CD302, EHD4, FUT2, CAMKK1, SPCS1, SRP19, CTDSP1, DDR2, MUC2,
FKBP11, CTHRC1, EVA1A, DLL4, SCARA3, PSMB10, RAMP1, RAB27A, NRARP, PTGFR, SOCS1, NFATC1, ST6GALNAC2, GNB2, PRODH, MCTP1, SYNGR2, FOS, FUOM, LRG1, C11orf97, GADD45G, NKD1, SEM1, TMEM178A,
APEH, GGCX, MUC6, KDELR2, GFI1, RASD1, EDEM2, SCYL1, INPP5D, FAH, SPDEF, TMED9, RTN4R, CXCL12, CMTM8, MAGED2, TBC1D9B, FHOD1, ATP8B1, RAP1GAP, CHRM1, ORMDL3, AVIL, DPAGT1, UPP2,
CRLF1, SRGAP1, COG2, BAG1, CASC3, SDC3, SNPH, NAT14, WTIP, ZNF18, RBCK1, PDIA6, H1-1, CCND3, HSD11B2, NRBP2, RPS13, OBSCN, TBC1D8, NAXD, MCF2L, LAMTOR4, GFUS, HDAC4, TMEM120B,
SLC10A7, SIX5, CDC42EP3, GMPPA, JOSD2, CDK5R1, BEND5, ALX4, MLPH, KCNMA1, FKBP7, GALNT10, EEF1AKMT3, B3GNT8, SMPD3, CDK5RAP3, LRPAP1, MIA3, UQCC6, TMEM250, PLPP1, CBFA2T3, TIMM10B, PDRG1, ZNF511,
SFT2D3, TIFA, CAPN8, GRPR, BRPF1, SIGIRR, ELAPOR1, STAT3, TRIOBP, CREB3L4, GNE, SLC9A5, UBXN10, PYGB, GOLIM4, PDE2A, UAP1, LYPLAL1, P2RX1, P2RX7, SLC38A10, ZNF692, CD52, ENDOV, BSN,
TMCO4, HIVEP3, STX5, KCTD14, MANSC1, RPL35A, SIDT1, DCDC2, ZP1, SSR4, MYDGF, TRIM72, CHST13, CRACR2A, KCNK6, NAV2, PFDN6, KCNE2, STAC, ATOH1, CKAP4, MANF, PCCB, SEC11A, MUC4,
REXO1, GUK1, TECPR2, FSTL4, FKBP2, SURF6, TUSC1, CBS, ADGRE5, KPTN, TOM1, HID1, MYOT, ICA1, MON1A, TMEM183A, CD63, SLC50A1, PYROXD2, DNAJA4, SEC24D, IL11RA, NUAK2, SYTL2, COX4I1,
CCDC149, RPL27A, CUEDC1, EIF2B2, RAB27B, FAM227B, PDXDC1, B3GNT3, EIF2AK3, KRTCAP2, GRK2, TM9SF3, DXO, FGFR3, KRTCAP3, GMDS, SMIM33, AMPD3, MUC20, PELO, TM9SF2, TBC1D20, NR4A2, SLC48A1, GCC1,
LMAN1, AREL1, NFATC2, FOXA3, TPPP, ARMCX6, ACY1, IDO1, DHX34, IRGC, H3C13, CACFD1, TNFAIP8, DRAP1, NECTIN1, GNAT2, VSIG8, GATD3, CNPY2, GALNT7, CHRD, FFAR2, HIP1R, STARD13, SLC16A8,
PRKCZ, AUTS2, CEP131, PICK1, BORCS5, TMEM258, NPDC1, TMED2, VKORC1, LMO1, CHRNA1, BICDL1, KIAA0513, DMRTA1, C11orf16, PGM3, TMC6, EMC7, GORASP1, IGF2BP1, AGR2, RAPGEF3, CALHM2, RITA1, SYBU,
RAF1, WHR1, MMP28, JARID2, PABPN1L, RPL30, NIPAL3, PSME2, NDOR1, FREM2, CHAD, LGALS9, FARP2, COX6B2, ST6GAL1, THBS1, KLF15, KLF8, CDC42EP4, DNAJB11, RPL15, TTYH1, OSTN, TMEM47, BHLHA15,
ZGPAT, LMCD1, DHPS, GRB14, CCDC177, CAPNS1, C2CD4C, ANAPC13, ZMAT5, SDF2L1, PARP16, STK11, ETV5, MT3, EGF, SLC43A1, CRACDL, STX19, B3GNT9, TTLL11, SPSB3, CARD10, BMP8A, MTCH1, HIBCH,
H6PD, GALE, ANO7, LMAN1L, SLC39A7, TMEM184A, CFAP45, NHLRC1, PHLDB1, GPR20, STXBP1, SHH, INSL3, AKAP9, TECPR1, MARVELD1, KCTD5, ADCY5, SMIM31, COG3, CRELD2, DUSP23, BACH2, HERC2, ID4,
SSR2, TPSG1, ATP2A3, ERLN, SWSAP1, ACTR1B, FSTL1, NTPCR, KDF1, TRIR, EMILIN1, SLC2A10, CCPG1, CD37, MOB3C, CATSPERG, SNAI1, PDIA5, EGR2, ZNF648, RPL13, VPS33B, ASPSCR1, SSC5D, ENTREP2,
EGR1, ZNF25, TLNRD1, RCN2, UBALD1, PTPRT, PLA2G2C, AGAP1, DAND5, PON3, ZBTB8A, CRYBB3, SPATS2L, ERI3, SNAPC5, YIPF1, PDE4B, GPR180, SMCO4, CCL27, NAGLU, DDRGK1, SLC9A1, MDGA1, KIF13A,
SHANK2, KDELR3, MRS2, LAYN, BEX2, PCDHA6, NBAS, CRACR2B, DUSP7, TXNDC11, FUT4, MAGEH1, LPCAT2, FGR, GARIN4, C1QTNF6, MFSD2A, STARD10, GSTK1, SEC16A, SLCO2B1, SHISA7, PTGER4, WDR48, NTMT1

Decreased expression (766):
A1CF, ABCB1, ABCC1, ABCC2, ABCC4, ABI3, ABTB3, ACAN, ACO1, ACOT13, ACOT9, ACOXL, ACSL3, ACTR2, ADAM10, ADD2, ADGRA2, ADGRF4, ADGRL2, ADISSP, ADK, ADM2, ADSS2, AEBP2, AFF4,
AGFG1, AGO2, AHCY, AHCYL1, AHNAK, AJUBA, AK3, AK4, AKAP11, AKTIP, ALDH1A3, ALDH3A1, ALDOA, ALKBH5, AMIGO2, ANKH, ANKIB1, ANKRD1, ANKRD12, ANKRD29, ANKRD37, ANO3, ANXA1, ANXA2, ANXA4,
ANXA7, AP1G1, AP1S2, AP1S3, AP2A2, AP4E1, AP5S1, APC, APRT, ARHGAP22, ARHGAP35, ARHGAP40, ARHGAP5, ARID3C, ARK2N, ARPC5, ASAH1, ASCL1, ATG2B, ATG4C, ATG9B, ATL3, ATP2B4, ATP6AP1, ATP6V1A,
ATP6V1B2, ATXN1L, ATXN3, AVL9, AVPR1B, B4GALT6, BABAM2, BAG2, BAIAP3, BCL2L11, BHLHE40, BLTP2, BLTP3B, BMP8B, BMPR1A, BNIP3, BNIP3L, BROX, BRWD3, BTBD3, BTBD8, BTC, BTF3, C1orf115, C8orf58,
CA13, CA2, CA5B, CA9, CAMK2D, CAPZA1, CAPZA2, CASP3, CAVIN3, CCDC170, CCDC183, CCDC184, CCDC50, CCK, CCKAR, CCL2, CCN2, CCND2, CCNG1, CD2AP, CD34, CD47, CD9, CDC42, CDH16,
CDIP1, CDIPT, CDK14, CDK8, CDKL1, CDKL3, CELF3, CERS5, CFAP157, CFAP418, CFAP57, CFL2, CHAC1, CHCHD5, CHD9, CHGA, CHGB, CHRNB1, CIART, CISD3, CISH, CLASP1, CLCF1, CLDN1, CLDND1,
CLN8, CLTC, CMTM4, CNN2, CNOT6L, CNOT7, COA5, COL4A1, COL4A2, COMMD3, COPG2, CORO1C, COXFA4L2, CPA4, CPE, CPPED1, CRLF3, CRYBG1, CRYZ, CSDE1, CSNK1G3, CSNK2A2, CTBP2, CTNS, CTSD,
CTSH, CUBN, CWH43, CXCL16, CYP11A1, CYP1A1, CYSRT1, DAPP1, DAZAP2, DENND5B, DEPDC7, DESI2, DIP2B, DNAJA2, DNAJC5, DNAL1, DNM1L, DRAM2, DSE, DSG3, DSG4, DUSP14, DUSP3, DYNC1H1, DYNC1I2,
ECPAS, EDA2R, EEF1A1, EEF1B2, EEF2, EFCAB9, EFNA5, EGLN1, EGLN3, EIF3H, EIF3K, EIF4B, ELOVL1, ELOVL6, EML4, EMP2, ENSA, ENTPD5, EPGN, EPHA2, EPHX1, EPOP, EPS15, ESD, EXOC2,
EXOC6B, FAM135A, FAM20C, FAM221B, FANCG, FAT1, FBXO3, FBXO33, FBXW11, FGD4, FGF14, FGFBP1, FITM2, FLNA, FLNC, FNDC1, FNIP2, FOXQ1, FRMD8, FRRS1, FUNDC1, FYTTD1, GABRB3, GALM, GALNS,
GAPVD1, GARS1, GBE1, GCG, GCSAM, GDI2, GLIS2, GLMP, GLS, GMFB, GNG4, GNGT2, GOT1, GPBAR1, GPD2, GPHA2, GPM6B, GPR119, GPR15LG, GPR39, GPRIN3, GPX4, GRHL3, GRHPR, GRN,
GSK3B, GSS, GSTO1, GUF1, GYS1, HCCS, HCN4, HDGFL1, HECTD1, HECW2, HIVEP2, HMGCLL1, HMGCR, HMOX1, HOOK2, HOXD10, HPCAL4, HPSE, HSD17B4, HTR3B, HUNK, HUWE1, IER3, IFT52, IGFBP3,
IGSF21, IGSF9B, IKBKG, IL18R1, IL1RN, IL5RA, INSM1, IP6K3, ITCH, ITGB1, JDP2, JRKL, KCNB1, KCNJ8, KCTD11, KCTD9, KDM3A, KDM5C, KIAA0040, KIAA0232, KIF1A, KIF3A, KLB, KLHL28, KLHL9,
KPNA1, KRT39, KRT84, LAMC1, LAMP1, LARGE1, LDHA, LGALS3BP, LGR6, LIF, LIN7C, LMBR1, LMBRD1, LONRF1, LOXL4, LPAR1, LPCAT4, LRBA, LRP11, LRP2BP, LRRC34, LRRC41, LRRC8C, LRRN3, LSM12,
LYPLA1, MACIR, MAL2, MAN2A2, MANEA, MAOA, MAP1B, MAP2K4, MAP4, MAPK11, MAPK1IP1L, MAPK8, MAPK8IP2, MARK3, MAST2, MAST4, MATCAP2, MAVS, MBOAT4, MDH1, MDM2, MDM4, MEX3C, MGAM, MGAT4A,
MGMT, MGP, MIEF1, MIF, MINDY3, MIP, MIX23, MLLT11, MME, MMP12, MOB1B, MOSPD2, MPP1, MPP2, MPZL2, MPZL3, MRC1, MRPS6, MS4A10, MSLN, MSMO1, MSN, MT4, MTARC2, MTCH2,
MTFR1L, MTM1, MTMR7, MTOR, MTTP, MUC16, MYCBP2, MYO6, NAB2, NAMPT, NAPEPLD, NAPSA, NARF, NARS1, NBL1, NCKAP1, NCOA2, NCOA4, NDNF, NDRG2, NEFL, NEFM, NEK7, NEURL1, NEURL1B,
NEURL3, NEUROD1, NFAT5, NFE2L2, NIBAN1, NMNAT2, NOCT, NOPCHAP1, NOS3, NPEPPS, NT5C1A, NUDT14, OCLN, OGT, ORC3, OSBPL8, OSBPL9, OTUB1, OXCT1, OXR1, OXSR1, P2RY1, PAG1, PANK3, PATJ,
PAX8, PCBP2, PCGF5, PCM1, PCYT1B, PDCD6, PDE5A, PDGFA, PDHA1, PDK1, PDP2, PFKFB3, PFKL, PGAM1, PGAP1, PGAP2, PGK1, PHLDA1, PHLDA3, PIAS1, PIGM, PIGN, PIGX, PIK3C2A, PIK3CA,
PIP5K1A, PKLR, PKM, PKN2, PLAT, PLAU, PLCD3, PLEKHD1, PLGRKT, PLPP2, PLS1, PLS3, PMM1, PNMA8A, POP4, PPFIBP1, PPL, PPME1, PPP1CB, PPP1R18, PPP2R5C, PPP6R3, PRELID1, PRICKLE4, PRKRA,
PRMT2IP, PRR9, PRRG4, PRSS12, PRUNE1, PSAPL1, PSAT1, PSCA, PSRC1, PTBP3, PTGS2, PTK2, PTP4A2, PTPRD, PTPRN, PTRH1, PYY, QSOX2, RAB30, RAB3C, RABGAP1L, RAC3, RAI14, RALGPS2, RAP1GDS1,
RAP2A, RAP2C, RASSF8, RBIS, RBL2, RBM7, RBMS1, RCOR2, REEP3, REL, RESF1, REV1, RHAG, RIC1, RICTOR, RIMKLA, RLF, RNF112, RNF13, RNF157, RNF19A, RNF2, RNF212, RNF225, ROCK1,
ROCK2, RPL17, RPL22, RPL23A, RPL26, RPL39, RPL4, RPL7, RPS10, RPS20, RPS6KA3, RRAGC, RRAS2, RUNDC3B, S100A11, S100A5, SAMD4A, SBNO1, SC5D, SCAI, SCG2, SCG3, SCN3A, SCPEP1, SCYL2,
SEC14L2, SELENOI, SEMA3C, SENP7, SERPINE1, SF3B1, SH3BGRL, SH3D19, SHMT2, SHOC2, SIPA1L1, SIX3, SKP1, SLC10A2, SLC11A2, SLC12A4, SLC12A6, SLC16A1, SLC16A3, SLC18A2, SLC25A11, SLC25A13, SLC25A36, SLC25A39, SLC25A46,
SLC25A48, SLC26A2, SLC26A3, SLC2A2, SLC30A4, SLC30A9, SLC35E2B, SLC35E4, SLC37A2, SLC38A1, SLC38A2, SLC38A6, SLC44A1, SLC5A3, SLC67A2, SLC7A11, SLC9A4, SLMAP, SMCR8, SMTNL2, SNAPC2, SNCB, SNTA1, SNX24, SNX25,
SNX27, SNX5, SOCS4, SOD1, SP4, SPACA6, SPAG17, SPATA3, SPATC1, SPECC1, SPIN4, SPMIP3, SPOCK1, SPON2, STAB2, STAG2, STAM, STAM2, STK17B, STN1, STRN, STX11, SUGT1, SUMO1, SUSD1,
SYT12, SYT16, SYT8, TAB2, TAB3, TACSTD2, TAOK1, TAX1BP1, TBC1D1, TBC1D12, TBC1D14, TBC1D32, TBC1D7, TBCK, TDP2, TES, THOC2, THSD7A, TIMM17A, TINAG, TJP1, TLCD1, TM4SF1, TM4SF4, TMED7,
TMEM106B, TMEM131, TMEM132C, TMEM170B, TMEM236, TMEM237, TMEM239, TMEM38A, TMOD3, TNFAIP2, TNFRSF10B, TNFRSF4, TNFSF9, TNIK, TNKS2, TNNI2, TOX4, TPI1, TPK1, TREX2, TRIB3, TRIM24, TRIM27, TRIP12, TRPM6,
TRRAP, TSG101, TSPAN31, TSPAN4, TSPAN7, TTC16, TTC9, TUBB3, TUBB4A, TUBGCP4, UAP1L1, UBA3, UBXN7, UGDH, UHMK1, UNC80, USP22, USP28, USP32, USP34, USP35, USP40, USP46, USP47, USP6NL,
USP8, VAMP3, VCL, VEZT, VGLL3, VIPAS39, VPS11, VPS13A, VPS35, VPS37A, VWA5B2, WAPL, WASHC2C, WASHC4, WDFY2, WDR37, WFDC2, WLS, WNT3, WNT7A, WWC1, WWP1, XIAP, XPR1, XRCC4,
XRN1, YAF2, YTHDF3, YWHAG, YWHAZ, ZBTB18, ZDHHC5, ZFP57, ZMAT3, ZNF251, ZNF280B, ZNF292, ZNF385A, ZNF608, ZNF655, ZYG11B

Gene set: GSE234340_3_v_2_muc2_mouse
wt control organoids 72 hours (control 72h intestinal epithelium colonic time intestine vs gli1creert2 smad4 loxp mice muc2 mcherry cells colon (gs4m2 intestinal epithelium positive knockout gli1+ tamoxifen subcutaneous injection time day 30 intestine (RummaGEO, )
Study: GSE234340
Link: https://rummageo.com/term-search?q=GSE234340
